# Methyltransferases Antiviral Suppress Pathogens GSE99839 1

Organism: Homo sapiens
Source: Enrichr library RNAseq Automatic GEO Signatures Human
Set type: genes differentially expressed between conditions of a GEO RNA-seq study

Up-regulated or higher (250):
GARS1, CD55, CRYAB, MTMR9LP, CNST, KLHL24, CBFA2T2, AFTPH, CREBRF, RNMT, THBS2, CHMP1B, ZNF628, ZNF331, ADCY6, BOD1, SLC25A29, ABHD4, GTPBP2, SH3PXD2B, ERMAP, PDE4B, GDNF, BOC, PPP1R15A,
CH17-472G23.4, FBRSL1, ZFYVE1, OSER1, RORA, MXD4, SIK2, DLG4, ADAMTS7, UBN1, PRXL2C, CLCN6, MNT, FNBP4, UBC, GCNA, EPHB4, MAP3K10, GIGYF1, ZCCHC14, IRS2, HSPG2, IP6K1, ARID5A, HSF2,
ELP2, CEMIP, DNAH10OS, FBXO34, WHRN, PER1, PPARA, IGF2R, MAFG, PMAIP1, TULP3, TGIF1, PPM1K, SAFB, UBALD2, CACNA1C, RGS16, LMTK2, JUND, RP11-252A24.2, PNRC1, EVC2, PPP1R15B, ZNF497, BEND3P3,
FBXO32, TNFSF9, SMCR8, HS1BP3, NTN4, FBXO33, PIP4P1, IL6, LITAF, TTC21A, CLDN15, SLC25A25, FTL, JAG1, YPEL2, KHDC4, ATF4, SLC66A1, INHBE, PRDM4, NR4A3, MRNIP, HSPBAP1, CMB9-22P13.1, FLCN,
GATAD1, IER3, BRPF3, GPT2, NCOA7, KCTD7, LINC02693, AKR1C1, CREBZF, CNNM2, EPOP, DENND3, ZFYVE26, MED13L, CHAC1, RP11-419C5.2, SIAH2, PTPRB, TXLNG, GRAMD4, GDF15, CTBP2, CEBPG, GRAMD1A, HHEX,
USP53, CDKN1A, RHBDL1, SLC2A3, NUPR1, SELPLG, MPST, SREBF1, COL1A2, PARD3B, GZF1, ITPRIP, HDAC5, GAB2, AC093616.4, TVP23C-CDRT4, PPP1R3B, GLUL, RND3, C1GALT1, DYNC1H1, CLK1, VGLL4, CHKA, SEMA4C,
TRIB3, SLC35H1, EMSY, HERPUD2, SLC7A5, OGT, ZNF740, TBC1D22B, DDIT3, PLEKHF1, TICAM1, KLF15, RXRB, CIART, GTF2IRD1, GNE, LYST, TNFRSF10B, TNFAIP1, MEF2D, LIN52, ZC3H12C, LURAP1L, ZBED6, DNAAF8,
GTPBP1, RCAN1, ZSWIM8, BBOF1, RFX5, ARHGAP27, DNMT3B, WDR26, SH2D5, HYPK, ARL4C, OTUD1, ING1, WASL, RSRP1, FASN, DDIT4, OSGIN1, ZBTB43, MAFK, PATL1, UBALD1, MARCHF9, PIM3, TWIST1,
LPIN2, ANKRD10, NFIL3, FNIP1, ABL2, FOXQ1, SEC16A, ZNF408, FOXK1, ANKRD11, MCEE, ANKRD28, DYRK1B, KBTBD8, TMEM170A, MAFF, HBP1, CTNS, SLC3A2, CNOT1, WHAMM, BRSK1, GREM1, PLEKHM1, SGK1,
BRD2, UAP1L1, CNOT8, TSC22D2, AVPI1, KLHL21, BACH1, FYB1, ZNF618, EEF1AKMT3, CEBPB, GID4, GRPEL2, TP53BP2, NR4A2, COL1A1, TIMM44, CLK3, CIC, LARP1, HSPB8, NRP2, PLD6, RASSF7, MXD1

Down-regulated or lower (250):
ABHD11, ADAT2, ADO, ALDH1B1, AMACR, ANP32A, ANXA8, ANXA8L1, ARHGAP11A, ARSI, ASTE1, ATCAY, AUNIP, C10orf55, C8orf48, CALM2, CAV2, CBR3, CCDC81, CCL2, CCNA2, CDC6, CDCA8, CDKN2B, COIL,
CSTF1, CSTF2T, CTC-359D24.3, CTC1, CWC15, CYB5B, CYB5R2, DBR1, DDX42, DDX47, DEPDC7, DLD, DLX1, DNAAF10, DYNLT2, EDN1, EGFLAM, ENC1, ERRFI1, EXOSC2, EXOSC9, F3, FAM182B, FANCF, FASTKD3,
FGF14, FHL3, FOXD1, FUS, FZD7, GADD45A, GBP3, GEMIN6, GIN1, GPAM, GSPT2, GTF2H2C, H1-1, H1-2, H1-3, H1-9P, HASPIN, HEATR3, HNRNPA1P33, HNRNPU, HOXA13, HOXC11, HSPA1L, IFT70B, INTS12,
ISG20L2, KNOP1, KRT8P12, LEF1, LIMK2, LIPT1, MAIP1, MARS2, MEAK7, MED7, MLLT11, MLYCD, MRPL30, MRPL35, MRPS23, MRPS31P5, MT-CO3, MTERF1, MTERF4, MTRES1, NAGS, NAP1L3, NAT1, OTUD6B, OXSM,
OXTR, PCTP, PDE12, PGF, PIK3R1, PITX2, PLAU, POLR1F, POLR1G, PPP1R3C, PRKAB2, PRPF38A, R3HCC1, RANBP6, RASL11B, RBM12, RBM12B, RBMX, RP11-153M7.3, RP11-7F17.1, RRS1, SAMD9, SANBR, SCAND3, SHF,
SLC35G1, SNRNP35, SOX9, SP140L, SPATA31H1, SPC25, SPIN4, SRSF3, SRSF7, STIMATE-MUSTN1, STRA6, SYT12, TACO1, TBCC, TEFM, TIMCC, TM2D2, TMEM41A, TOE1, TOR3A, TRIM47, TRMT5, UMPS, USF1, VANGL1,
VPS33B, WASH5P, WASH6P, WDCP, WDFY2, WDR3, YWHAH, ZBED8L, ZBTB24, ZBTB9, ZC3H8, ZFP1, ZFP62, ZFP69, ZFR, ZIK1, ZKSCAN4, ZNF101, ZNF112, ZNF121, ZNF134, ZNF14, ZNF195, ZNF20, ZNF200,
ZNF211, ZNF223, ZNF225, ZNF226, ZNF227, ZNF229, ZNF253, ZNF256, ZNF260, ZNF268, ZNF274, ZNF28, ZNF283, ZNF287, ZNF30, ZNF300, ZNF34, ZNF365, ZNF416, ZNF430, ZNF436, ZNF44, ZNF440, ZNF441, ZNF442,
ZNF443, ZNF468, ZNF470, ZNF501, ZNF510, ZNF525, ZNF527, ZNF530, ZNF549, ZNF551, ZNF557, ZNF559-ZNF177, ZNF561, ZNF562, ZNF567, ZNF569, ZNF57, ZNF570, ZNF572, ZNF582, ZNF587B, ZNF595, ZNF600, ZNF606, ZNF607,
ZNF613, ZNF614, ZNF615, ZNF625, ZNF625-ZNF20, ZNF649, ZNF669, ZNF671, ZNF680, ZNF701, ZNF737, ZNF738, ZNF765, ZNF780A, ZNF792, ZNF799, ZNF813, ZNF816, ZNF823, ZNF829, ZNF845, ZNF85, ZNF880, ZSCAN12, ZSCAN25

Study: GSE99839
